# EIF2AK2 knockdown 96h HCC515

Organism: Homo sapiens
Source: Enrichr library L1000 Kinase and GPCR Perturbations
Set type: genes differentially expressed after knockdown, knockout, mutation or overexpression of the named gene
Resource: https://clue.io/

Up-regulated or higher (300):
TSSK2, CDC14B, OR3A2, MTMR8, NCLN, LUZP4, DOCK9, GLRA1, ALOXE3, NOC2L, BBS9, IFNA10, DNAJC28, RABEP2, MAGEC2, SH2B1, DNM2, HRH2, DDX42, GPR75, HTR7P1, CSNK1G1, SLC45A2, CYLC1, ROS1,
C2CD2L, IL24, CATSPERB, BMP8B, IQCE, MTRF1, ANKLE2, FUT7, SHH, TNNI3K, GPR135, TRPC6, ADCYAP1R1, LDHAL6B, ABCC5, KCNJ4, ZNF550, OR7A5, DTX2, SHCBP1L, SGCA, CEP63, GRIK3, GUCA1A, VCX2,
RNF185, TRAF2, DZIP3, TCL6, RBMXL2, SLC22A6, PTPN21, CDH7, RPA3, PAPOLB, USP34, MLL4, CPLANE1, KRT37, MTNAP1, HUWE1, RAD50, SP3P, KRT38, GRK4, MYH15, TCOF1, SMARCC2, H3-4, MTOR,
STX17, UBA1, THRA, SPAG11A, ADAMTS6, MC5R, SPATA6L, FAM149B1, PRDM16, CEP43, CLEC4E, OR7C2, CATSPERZ, MYL7, PLAAT2, PTMS, ERCC4, PRKACG, TROAP, MTUS2, KCNA10, CHRM5, GRTP1, EVI5, ZPBP,
LILRA3, ATXN8OS, APBA1, PA2G4, UBQLN3, GPR3, APBB2, KEAP1, SGCD, FAT1, BLZF1, OAZ3, GAGE1, TULP2, LIG4, KCNAB3, MS4A5, CDC42EP1, HCN4, PPP1R3D, LINC00472, TSFM, ANKRD7, B3GALT5, ETV3,
HOXD9, IFNA7, FEZ2, SORBS3, MOS, GSG1, ITGAE, PPARD, STRN, PAX8, OSBPL10, CFAP44, CELSR1, SNX16, GON4L, OR7A10, NOL8, CLUL1, TTC22, INO80B, TBX10, LATS1, KCND3, BPY2, MYL10,
RRP12, ADAM5, ALG12, DDX11, ZNF391, NPPA, LOC100130331, NCOR2, DLGAP2, MGC2889, RGS6, ISOC2, HSPBP1, RUNX2, GAD2, AARSD1, NACA, FNDC8, CNOT3, BAZ2A, CADM4, GJA9, RPL5, PPP1R2C, CCDC7,
CACNB2, PIGQ, AMACR, MED25, NAA11, PRKAG2, SMG6, SSX5, PSORS1C1, SLC22A13, SP4, FAM120A, IFNA17, KCNMB3, PTPRT, RECQL5, SP1, RAD17, CNNM1, SLC39A9, TSSK1B, MPL, KIF1C, MYO3A, ACR,
ZBTB6, OPN1SW, CDADC1, PRICKLE3, GPD2, AFF1, FN3K, OR7E19P, OGFOD2, PIK3R4, ATF7, RPP38, SLC25A31, MAST2, TSKS, PHF24, C1QTNF3, POM121L2, CHAT, RABEP1, MASP1, TRBC2, PPBPP2, MYH7B, EPM2A,
RGR, ZNF770, KIF24, RASSF8, ABCA11P, OR2F1, SPTBN5, THRB, NYX, SRC, PDE6A, ATXN2L, ARHGAP28, PARN, TFDP3, ALX3, GNAQ, FIRRM, ABCA12, GCM1, STK38, CHRNB3, IL23A, ABCB8, HCG4B,
LOC441601, REST, C3orf36, OS9, NCBP1, MTNR1A, KLF17P1, IFNA21, ASCC2, LIM2, STAM2, OTOR, DHX57, PRKN, ZNF821, NDST1, MARCHF6, GFM1, PCDHA2, SZT2, HNF1A, CDHR2, HSD17B3, BMP10, TCP11,
USP33, HABP4, DCAF8, MAP3K13, EDEM3, C1orf159, DNM1, SLC6A13, CAPN10, INE1, SLC6A2, TELO2, TSLIG2, LRRC3, L3MBTL1, ZNF407, AKAP4, CYLC2, FRMPD1, AVP, BRD7P3, LINC01558, SMCP, IQCK, ATP11A

Down-regulated or lower (300):
TEX13B, ID2B, PHAF1, GABRG3, S100A13, PHOX2A, ADAMTS13, CYRIB, DDX28, PHLDB1, SLC66A3, LMTK1, N4BP1, CBLB, TES, ARHGEF15, NBR2, PIN1P1, PDK1, RHO, KLHL1, MRPL49, KIR2DS2, GNPDA1, MTCL2,
TMEM238L, GABPB1, C5AR2, FGF6, KCNJ9, DET1, PPP2R1B, BLTP3B, TRMT9B, BRCA1, ST8SIA2, MAU2, MRPL19, FRMD8, ZNF639, FOXC2, IGLV6-57, TNFRSF25, PRR3, KLF12, NFKBIB, POLR2D, MAX, KIR3DL3, MBL1P,
TMCO1, TAL1, VPS4A, RPL27, ASCC1, GRM1, AKAP5, RAB40C, FER1L4, SMAD6, ANKRA2, MASP2, IDS, C8ORF60, HERC3, KANK3, CCDC85B, CBL, BBS7, MEGF6, ZIC4, DDIT4, BNIP3, OGG1, TNKS,
LRAT, ABT1, RAD54L2, CISD1, CLDN11, TMEM41B, OTUD7B, CNOT9, EIF4E2, NHLH2, COLQ, RPS3, FAABTP, DISC1, RPUSD2, RRP8, USP22, RAC2, NPFF, TTLL3, KIR2DS5, SQSTM1, DUS2, MC4R, ROM1,
CFDP1, PGK1, LRRC40, PLEKHO2, TK2, DLG5, ZBTB7A, MFNG, ELAC1, QSER1, SLC11A1, QPCTL, PSMC4, FRMD4A, RMDN1, DOK2, TBL1Y, PER2, ST7L, MYO5A, OR2B6, TBC1D2B, FOXP3, FBXO42, RALGAPA1,
DYM, GORASP2, MYCNOS, MADCAM1, AMELY, SYNJ2, ALK, KIR2DL2, CROCC, MAD2L1BP, TMEM212, HNRNPA3, TRNAU1AP, UNC5C, FRMD1, OSTF1, RPL23AP53, RPL30, TBCD, AMOT, CEP250, AGRP, TRIB3, ANXA2P1, NDUFS1,
TEP1, PHC3, MRPS10, THTPA, LINC03124, AP4S1, FLT3LG, PTPRB, SPI1, FKBP4, ITFG2, PCIF1, TRIM5, NCOA3, CASP9, GABRB2, EPB41L1, RAB8B, ADAMTS8, KLRG1, RPGR, LDAH, MAPK4, AAR2, EFR3B,
PRKCD, KCNE1, VPS53, PTPN22, TAF9B, TBC1D15, RFX3, BTRC, RPS29, RPS3A, TTTY14, LAPTM5, TRIM66, GLP1R, DOCK10, PTPN18, LCMT2, RPS13, PREX2, GLI2, P2RX2, KRTAP2-4, SMNDC1, NRF1, IL5RA,
ELL, ST3GAL2, DOC2B, HEMK2, SIGLEC7, CRYGA, IGFBP3, TRIM27, ZNF3, TOP3A, FLT4, NFKB2, GLUD1, DRICH1, SNCG, GOLGA6A, METTL16, PLA2G15, DDR1-DT, VEGFD, XPC, PDK3, CD3G, KIR2DL1, LPAL2,
PDLIM4, FAM66D, AKIP1, LGI2, TAS2R14, BNIP1, PPIB, NAE1, KCND1, MON1B, SPTLC3, RIF1, RPL9, FSTL4, CD300A, ART1, RAMP2, INTS14, MYD88, DDX19A, GAPDH, PIK3C2A, PHF20L1, EEF1G, MYCBP,
ELMO2, BIRC5, TCP10L3, HK2, CDC42EP2, ADRA1A, ZNF174, MAPRE1, AFG2B, CNTN2, TACR1, GEMIN7, BATF, PRDM10, PREP, RPS28, RDH8, ZNF335, DOCK5, NUP54, ARHGAP26, TCF12, MMRN2, SNRPN, GOSR1,
GLRX3, RPS12, TUBGCP2, EXOG, NUDT18, RPLP1, UTY, TAF4, APOF, GOSR2, TEX28, RPL32, ATF2, TRIM21, TNF, ADAM9, EMC9, PTPRS, ANAPC10, MRPL17, NPAS1, TBC1D29P, PAX3, NCKIPSD, THAP3
